Organism: Homo sapiens
Source: Enrichr library L1000 Kinase and GPCR Perturbations
Set type: genes differentially expressed after knockdown, knockout, mutation or overexpression of the named gene
Resource: https://clue.io/

Up-regulated or higher (300):
ABCB4, ABCF2, ACHE, ACOX1, ADAMTS1, ADGRE1, ALDOC, ALG8, ANGPTL8, ANKMY1, ANKMY2, ANKRD26, AOPEP, AP4E1, APBA1, AQP3, ARB2A, ARFGAP1, ARFIP2, ARK2N, ARRB1, ASB7, ATP2B3, AUNIP, BPY2,
BRCA1, C14ORF56, C14orf93, C1orf105, CANT1, CARM1, CBY1, CCDC144A, CCDC22, CCDC70, CCNG2, CCT8L2, CDC14A, CDH4, CDK10, CDK13, CELF1, CFAP46, CHRNA10, CHRND, CIB2, CLUH, COQ7, CORIN, COX10,
CRK, CSF2, CST8, CUX1, CXCR6, CYLC1, CYTIP, DBP, DHRS11, DNAH7, DNAI2, DUSP3, DYNC1I1, DYRK3, EEF1AKMT2, EFNA2, ELP3, ENG, ENGASE, ENSA, EPHA1, EPN1, ESR2, EVPL, EXOC2,
EXTL1, F2, FASTK, FASTKD4, FBP2, FBXO4, FGF12, FOXN1, FRMD4B, GABRR1, GALNS, GFM1, GIPR, GJA9, GLP1R, GLP2R, GNAT3, GPR135, GPR25, GPR31, GRTP1, GSTM1, GTF2I, GTPBP4, GUCY2D,
H2AC4, H2AX, HCRTR1, HERC4, HEXA, HIPK3, HLCS, HTN3, IFT20, IGHMBP2, IL19, IL5, INSL3, KAT2A, KCNC3, KCNK15, KDM4D, KIFAP3, KIR2DL2, KLHL11, KRTAP4-7, LAGE3, LCMT2, LGALSL, LHX5,
LIG3, LIMA1, LINC00328, LINC00837, LIPA, LMTK2, LOC100506571, LOC92249, LRRC32, LUZP1, MAGEA8, MAGEB4, MAL, MAP4, MAPK14, MAPKAPK5, MCPH1, MED18, MED8, METTL16, MFGE8, MFSD6, MLLT10, MNMIP1, MORC1,
MRM3, MROH9, MRTFA, MTERF1, MYCN, NAP1L2, NCK2, NCOR2, NDC1, NDUFA5, NECAB3, NEU2, NIPBL, NLRP3, NOC4L, NOCT, NOD1, NOL10, NPAS1, NTN3, NUP160, NUP188, NYX, ODF2, PACRG,
PAK1, PCDHA2, PCM1, PDE3A, PDPR, PDX1, PGCKA1, PI15, PIGA, PIGN, PIGP, PILRB, PIN1P1, PKIG, PLAT, PLD1, PLEKHA2, PLK4, PML, POLM, POLR1F, POLR2A, POLR2J2, POU2F2, PPAT,
PPIP5K1, PPP1R3D, PPP1R7, PPP2R1A, PPT2, PRDM13, PRDM8, PRDX6, PRKACG, PRKD1, PROZ, PRR3, PRR4, PRSS1, PRX, PTRH2, PUS7L, PVT1, PYCR1, RAB28, RASAL2, RAVER2, RBBP6, RBMS2, RGS12,
RNF187, RPL19, RPL7, RXFP3, S100A2, SACK1E, SATB1, SATB2, SBNO2, SCAND2P, SCN10A, SCRIB, SEL1L, SENP6, SEPTIN11, SGCB, SH2B1, SH3BP1, SIAH1, SLC25A31, SLC25A42, SLC30A10, SLC35F5, SLC4A8, SMG6,
SMIM8, SMYD2, SNAP25, SPATA1, SPEF1, SPTLC2, SRC, SRRD, SRSF2, STAT5B, STEAP4, TAF6, TAS2R14, TBC1D2, TBCE, TBX4, TCF15, TCOF1, TESK2, TFEB, TGFBR1, THAP9, TLR7, TLX2, TM9SF4,
TMA16, TRAF4, TRGV5, TSKU, TSLIG2, TTI1, TUBB4A, TUBG1, UBR5, ULBP1, VN1R1, VPS26C, VPS39, VPS4A, VPS53, WFDC2, WHRN, ZBTB33, ZMYND10, ZNF205-AS1, ZNF268, ZNF280B, ZNF638, ZNF780B, ZNF839

Down-regulated or lower (300):
ACRV1, ACSM5, ACVR1B, ADAM18, ADAM20, ADAMTS12, ADAMTS8, ADCY10, ADM2, AGPAT4, AGXT, ALG5, ANO1, APOF, ARHGAP24, ARHGEF15, ATXN1, BAZ2A, BCAR3, BCAS2, BOK, BTN2A1, C1D, C1orf21, C2orf68,
C3orf36, CACNA1F, CACNB1, CALCA, CASP5, CASP7, CCDC106, CCDC33, CCDC85B, CCN6, CD6, CD80, CD84, CDC25B, CDHR1, CDIP1, CDKN2A-AS1, CDSN, CDX2, CEACAM3, CENPB, CERNA1, CHM, CHRNB4, CIAPIN1,
CLCN3, CLN8, CMKLR1, CNDP2, CNTN2, COL14A1, COPG2IT1, COPS8, CRBN, CRHR2, CSRP1, CTSO, CUL3, CYP26A1, CYP27A1, CYP2A7, CYP2C19, CYP2C8, CYP4A11, DAPP1, DCX, DDR1, DGCR5, DHRS12, DIP2A,
DKFZP434C153, DNA2, DNAJB14, DNAJC8, DNASE1L1, DNM3, DPYS, DST, DSTNP2, DUSP4, EDDM3B, ELOVL6, EMILIN1, EPHA5, ESR1, EVX1, EYA3, F2RL3, FAM131A, FAM224A, FEM1C, FGF16, FLI1, FMO6P, FOXE3,
FOXI1, FOXM1, FSCN2, GAP43, GAS8-AS1, GDAP1L1, GFOD2, GHSR, GNAS, GPC4, GRIK4, GRIN2B, GSN-AS1, HESX1, HGFAC, HNRNPL, HOXA2, HOXB8, HPN, HR44, IAPP, IER3, IFNA1, IFNA16, IFNA2,
IFNA5, IGH, IL23A, IL36A, JAK3, KALRN, KCNK13, KCNV1, KIF21B, KLHL20, KLHL35, KLRF1, KPLCE, KRT31, KRT32, KRTAP1-3, KRTAP9-9, LGALS9, LILRB1, LILRB2, LILRB3, LINC01558, LIPF, LOC100128640, LOC145678,
LOC57399, LOC646934, LOC729799, LPAL2, LY9, LY96, MAP1B, MATN1, MBTD1, MELTF, METTL13, METTL9, MMP16, MMP27, MOB1A, MOG, MRPL20, MT4, MTFR1, MTMR7, MUSK, MYF6, MYO5A, MYOZ1, NACA2,
NDST3, NEUROD4, NGLY1, NMUR1, NPC1L1, NPR2, NSFL1C, NSG2, NT5E, NTSR1, NUMA1, NUP214, NUP50, OCLN, OCM2, OR10C1, OR12D3, OR2B6, OR2F2, OR2H2, OR2J3, OR52A1, OR5I1, PAPSS1, PART1,
PCDH11X, PCDHA9, PCDHGB6, PCSK2, PDE10A, PDE7B, PFKFB1, PGAP1, PHF24, PHLPP2, PI4K2A, PIAS1, PIK3C2G, PLAA, PMF1, POU2F1, POU6F1, PPM1B, PPP2CB, PPP2R2D, PRAMEF11, PRLR, PRODH2, PROS1, PRRG2,
PSMC1, PTPN14, PTPN22, RAB26, RAB6B, RABL6, RGR, RHBDD3, RIC3, RNF41, ROCK2, RORC, RPL17, RRH, RSPH6A, RTN1, RUFY2, SBNO1, SCG2, SEC24B, SERGEF, SIRPB1, SLC13A3, SLC17A2, SLC22A1,
SLC26A10P, SLC4A7, SLC6A5, SP3P, SPART, SPICE1, SPRED2, SPTLC3, SRPRA, SUMO1, SUPT3H, SUSD5, SYNJ2, SZRD1, TACC1, TACR1, TAL1, TAS2R7, TBC1D15, TCL6, TEDC2, TFIP11, TH, TIAM2, TIPRL,
TM2D1, TMEM238L, TPM3, TPO, TRD, TRPM6, TRPV5, TSPY1, UBXN4, UCHL5, USP19, USP29, USP9Y, VDAC3, VENTXP1, VGLL4, VHL, VIP, WDR7, XIAP, YAP1, YIPF4, ZNF180, ZNF208, ZNF41

Gene list: AKT3 knockdown 96h HCC515
